Down-regulated Genes In HD Vs Control iPSCs After 105 D Of Differentiation E-MTAB-5964
Mus musculus, Enrichr library HDSigDB Mouse 2021

Study: E-MTAB-5964
Set type: gene signatures collected for Huntington's disease research
Resource: https://www.hdinhd.org/

Genes (10):
- Apoc2l (apolipoprotein C2 like)
- Rab37 (RAB37, member RAS oncogene family)
- Etv3 (ets variant 3)
- Duoxa2 (dual oxidase maturation factor 2)
- Hepacam2 (HEPACAM family member 2)
- Wnt2 (WNT family member 2)
- Tspan12 (tetraspanin 12)
- Grb7 (growth factor receptor bound protein 7)
- Lct (lactase)
- Slco2a1 (solute carrier organic anion transporter family, member 2a1)
